# Mouse liver 4 months vs 22 months GSE3150 aging:325

Organism: Mus musculus
Source: Enrichr library Aging Perturbations from GEO
Set type: genes differentially expressed between older and younger samples
Resource: http://www.ncbi.nlm.nih.gov/geo/

Up-regulated or higher (330):
1200016E24RIK, 3930401B19Rik, 6430706D22Rik, A130040M12Rik, Aass, Abhd14b, Acad11, Acat3, Actn4, Adh4, Adk, Afm, Agmo, Agpat2, Agt, Agtr1a, Agxt, Agxt2, Ahsg, AI195470, Aldh1l1, Aldh6a1, Aldh8a1, Ambp, Amy1,
Ang, Angptl8, Ap2m1, Apcs, Apob, Apoe, Apof, Apon, Aqp9, Por, Arrdc3, Ass1, Tat, Atp5f1b, Atp6ap1, BC052688, BC089597, BC094435, Bckdhb, Bsg, C1s1, C2, C3, C4b, C4bp,
C8a, C8g, Calr, Cbs, Cct5, Cct6a, Cd5l, Cdo1, Cebpb, Cela1, Cers2, Ces1c, Ces1g, Cfh, Cfi, Chchd2, Clptm1l, Clu, Cnbp, Col18a1, Cpn2, Cps1, Cth, Ctnnb1, Ctsb,
Ctsh, Ctsl, Ctsz, Cxcl1, Cyb5a, Cyp2a5, Cyp2b13, Cyp2b9, Cyp2c50, Cyp2c54, Cyp2c68, Cyp2c70, Cyp2d22, Cyp3a13, Cyp3a25, Cyp3a41b, Cyp3a44, Cyp4a10, Cyp4f14, Cyp7b1, Dcaf11, Crp, Gpt, Dpyd, Echs1,
Ecm1, Eef2, Lbp, Eif2s3x, Enpep, Erg28, Errfi1, Etnk2, F10, F13b, F2, Fads1, Fbp1, Fbxo21, Fdps, Fetub, Fga, Fgb, Fgg, Fgl1, Fmo3, Fn1, Ftcd, Gabarapl1, Gcdh,
Gjb1, Gjb2, Gls2, Gm13363, Gm3579, Gnmt, Golga7, Got1, Gpld1, Gpt2, Gstm1, Gstz1, Gulo, H2-L, H2bc13, H3f5, H6pd, Haao, Hamp2, Hc, Hebp1, Herpud1, Hgd, Hgfac, Hmgcs1,
Hmgcs2, Hnf4a, Hnrnpa2b1, Hp, Hpd, Hpx, Hsd11b1, Hsd17b6, Hsd3b7, Hspa1b, Hspa8, Dap, Idi1, Ifi27, Ifitm2, Ifitm3, Igfbp1, Igfbp2, Igha, Igkv6-23, Igkv8-30, Inhca, Itih1, Itih2, Itih3,
Itih4, Jchain, Kng1, Krt18, Kyat3, Lap3, Laptm4a, Lcat, Lcn2, Lect2, Lgals9, LOC100503721, Lpin1, Lrg1, Lrp1, Ly6e, Malat1, Man2a1, Gckr, Mat1a, Mfsd2a, Mlxipl, Morf4l1-ps1, Morf4l2, Mpc1,
Msmo1, Mt1, Mt2, Mtarc1, Mug1, Mug3-ps, Naca, Nat8f2, Ncoa4-ps, Ndrg2, Nherf1, Nit2, Nnmt, Nr0b2, Hrg, Nrn1, Oat, Oaz1-ps, Orm1, Orm2, Pah, Paics, Pcbd1, Pck1, Pcx,
Pdia3, Pdia5, Pemt, Pigr, Pipox, Pisd-ps3, Plekhb1, Plg, Pm20d1, Pnp, Rbp4, Ppp1ca, Prdx6, Prg4, Prodh, Proz, Ptms, Pxmp2, Pzp2, Rac1, Rarres2, Rcl1, Rdh9, Rnase4, Rnf149,
Rpl3, Rpl32, Rpl34, Rpl4, Rpl5, Rpl7, Rpl8, Rps14, Rps15, Rps3a1, Rps6-ps4, Rps7, Rsrp1, Saa1, Saa2, Saa4, Saraf, Sds, Scarb1, Sec16b, Sema4g, Serpina10, Serpina11, Serpina12, Serpina3m,
Serpina3n, Serpina6, Serpina7, Serpind1, Serpinf1, Serpinf2, Serping1, Slc10a1, Slc25a47, Slc27a5, Slc29a1, Slc2a2, Slc35d2, Slc37a4, Slc38a3, Slc38a4, Slc3a1, Slc47a1, Slc7a2, Slco1a4, Acat2, Sord, Sqle, Srsf5, Steap4,
Stra6l, Sucnr1, Sult1a1, Sult1e1, Sult2a2, Sult3a1, Suox, Tcl1b3, Tfr2, Thrsp, Tm7sf2, Tmem176a, Tmem176b, Tmsb4x, Tpp1, Tsc22d3, Tstd1, Ttpa, Ubb-ps, Ugp2, Ugt3a1, Uox, Upb1, Upp2, Vtn,
Wfdc21, Xist, Zbtb16, Zfp207, Zfp445

Down-regulated or lower (268):
Psmb7, Gm13430, Cyc1, Fmo1, Acaa1b, Ndufb10, Rpl27a, Dio1, Nme2, Bkgd, Rhou, Arg1, Serpinc1, Pebp1, Etnppl, Mup7, Tlcd2, Rps12, Apoa5, Cyp4a12a, Cdc34, Reep6, Gm10221, Atp5f1e, Ces2c,
Mup10, Abcd3, Eif1, Rpl7a, Gm10293, Nudt7, Ugt2b1, Aldob, Ndufa10, Rpl38, Cyp8b1, Elovl5, Cd1d1, Vcp, Rps11, LOC100048884, Ndufs8, Igfbp4, Gclm, Actb, Ephx1, Retsat, Paqr9, Grn, Abcg2,
Alb, Ndufa13, Pon1, Ndufc1, Id3, Decr1, Gm10268, Rarres1, Ca5a, Atp5mj, Selenop, Cideb, Tubb2a, Tuba4a, Rplp2, Lipa, Cyp3a11, Gpd1, Hba-a1, Scd1, Hamp, Lamp1, Acsl5, Ces1d, Rps29,
Rpl27, Creg1, Tspan31, Pcsk6, Apoa4, Gm3150, Ca3, Gpx1, Atp5pd, S100a10, Hsd17b10, Chpt1, Tmbim6, Hprt1, Rpl23a, Hax1, Angptl3, Rpl23, Acadm, Ttr, Hao1, Cox7a2, Cox7c, Gm12481, Rnf125,
Alas2, Fdx1, GM20253, Gamt, Ahcy, Ndufa8, Aqp8, Scp2, Sod1, Hadh, Rpsa, Hbb-b1, AY036118, Atp5mf, Fth1, Akr1a1, G0s2, Uba52, Ero1a, Psmb6, Cox6a1, Rps27l, Ndufs7, P4hb, GM19491,
Ctse, Aadac, Fam25a, Cyp2f2, Comt, Atp5mc3, Rpl14, Rpl36al, Dnase2a, Phlda1, Rpl19, Tkt, Tsc22d1, Tmprss6, Sult2a8, Cyp2d10, Slc25a13, Ehhadh, Slco1a1, Id2, Tomm6, C6, Ugt1a10, Fabp1, Eno1b,
Rps27a, Adipor2, Ndufb3, Gclc, Slc25a39, Map1lc3a, Psma5, Apoh, Cox6c, Cox6b1, Rexo2, Etfb, Fkbp8, Ndufv3, Ces1f, Rpl13a, Ndufb9, Tmem205, Nr1h4, Cox5b, Hsd17b12, C9, Decr2, Tkfc, Ugdh,
Apoa2, Rpl13, Ndufa12, Cyp2d9, Fos, Fabp2, Cyp1a2, Prdx5, Atp5me, E430024C06RIK, Aldh3a2, Plin2, Ubc, Elovl3, Ftl1, Ugt2b5, Rpl41, Atp5mk, Glrx5, Ces3b, Tuba1b, Gm5526, Csad, Apoc3, Tpt1,
Me1, Rps27rt, Vkorc1, Slc25a22, Pgrmc1, Etfa, Nudt12, Chchd10, Suclg1, Atp5f1d, Gstp1, Dbi, Mgst1, LOC630855, Hsd3b5, Cebpa, Ppia, Eef1b2, Cyp2e1, Akr1c14, Rpl31-ps12, Tle5, Slc25a30, Ugt3a2, Rps28,
Serpina3k, Ptp4a2, Egr1, Ugt2b35, Ephx2, Rps10, Mgll, H2bc4, Akr1c13, Rpl39-ps1, Keg1, Eci1, Ndufb11, Slc22a1, Ugt2b34, Pnpla7, Rps18-ps6, Capns1, Ndufa1, Ssr3, Gstm6, Gpx4, Eif5a, Uqcrb, Cyp2a12,
Ldha, Acsl1, Rdh7, Ugt2b36, Pex11a, Mbl2, Rplp1, Sephs2, Tmem147, Cox5a, Aldh1a1, Acox1, Rps8, Adh1, LOC100044627, Uck1, Slc25a20, Atp5pf

Study: GSE3150
